Organism: Homo sapiens
Source: Harmonizome dataset Carcinogenome Chemical Perturbation Carcinogenicity Signatures
Set type: small molecule perturbation
Association: gene-small molecule perturbation associations by differential expression of gene following small molecule perturbation
Measurement: gene expression by L1000 assay

Increased expression (1000):
FOS, IGFBP3, H2BC12, MUC1, H2BC21, MMP2, PFKM, RTL8A, PIK3CA, INPP1, SLFN12, LDHB, ICAM5, GHR, LAMB3, CCL7, CDK5, UBE2L6, NR1H2, KRT32, CLDN7, EDN1, CELA2B, TUBB6, PRSS23,
SPEG, SCPEP1, TUBA4A, THEMIS2, ETV7, PRSS16, DUSP4, TRAPPC6A, EID1, CDPF1, E2F2, PMAIP1, FLNC, CEP15, SRI, FAM90A1, PRR15L, LDOC1, RHBDL1, IRF6, GHRH, ATP11B, HDHD5, MUC3B, ZNF415,
BACE2, DSE, HSPB3, ARL4C, VWA5A, ZFP36, AP4M1, DUSP28, TNFRSF6B, BARX1, CAPN1, GPR153, CIAO3, TRNAU1AP, TUSC3, GPC1, ELMO3, NAMPT, PTPRN, SLCO3A1, TPBG, TAC4, DGKB, WDR91, ARHGAP22,
GSTT2B, NT5DC3, CDCP1, CRYBB1, CNGA1, CHST4, CAB39L, APOBR, PTGS2, SATB1, PRKCG, PSMC1, CLBA1, IL1B, TRIM11, AMIGO2, THBS3, GPRC5D, TNNT1, SCN3A, JHY, ADAM8, SIGLEC9, CAV1, FUT1,
APOBEC3G, CRYBA2, TRIP6, MRM1, PARP8, PNMA8A, CD81, CDH22, BSCL2, PSMB9, TMEM158, TNFSF9, HSPB1, IQSEC2, TSC22D3, ZNF35, EML2, MED9, AIRIM, GPR132, GPR63, REM1, PRSS50, PLAUR, ZBED2,
PEA15, HPCAL4, PAOX, TLR1, ULBP2, TIMP1, CD8A, BLNK, MSRA, CD86, FOXF2, GJA1, GJB5, IFI6, SNAI2, CD9, RPS6KA6, PLAU, FFAR3, RPL39L, GMPR, DNAJB5, AK5, INSRR, IAPP,
BTBD8, TCAP, STYXL1, DOC2B, VTCN1, PRRG2, GUCY1B1, RIC8A, OPN1MW3, FAM131A, MTCH1, LARP6, APOL5, PLCH2, PSORS1C1, CABP1, ARMCX5-GPRASP2, PPP1R13B, TMEM40, CCNA1, DKK3, ANGPTL2, EPS8L1, LUM, CALY,
CCL4, NACAD, CAPN11, CRYBA4, SARM1, NPTX2, UPK1A, AGK, SLC30A4, ADAM30, H2BC5, TMEM109, IPO13, TIMP2, SH3TC2, HSFX2, DOC2A, TMOD1, PRR16, CYBB, RGS2, CXCL2, CACNA1C, MMP24OS, MSTN,
RAB13, ZDHHC13, KIF1A, TSPAN12, ZNF155, HCFC1R1, SMARCD3, TNFSF11, REEP2, PIK3R5, IDO1, PGK2, ZNHIT2, PRAF2, SNAP91, SLC15A3, WLS, UBQLN2, IL11, NALF1, LYZL6, JAG2, TAGLN3, RBM23, BLCAP,
SPINT1, NTRK1, KIF26B, IL12RB1, RIPK4, CD300C, TUFT1, EHF, RAC2, RTP4, NXPH4, POMC, SLC12A8, TNFAIP8L2-SCNM1, SLC4A3, INA, TP73, TTI2, KISS1, UNC13A, CHAC1, KLK5, NOL3, ACVRL1, RUSC2,
IGSF6, AP1S1, TGFB1I1, AIPL1, CD52, TEX11, NTN3, CROT, ENTPD1, PDE4A, TMEM35B, BTG2, LY6G6F-LY6G6D, PNMA3, CSRNP2, ARMCX2, CTRC, SAMSN1, CFAP69, GPR68, SSBP2, SERPINB2, FOLR3, CHMP5, OTUB1,
ARC, IER3, PRICKLE3, ARHGAP8, MYF5, DNAJC17, UPP1, CHD6, FBN2, SCN2A, CELA2A, CYTH4, GHRHR, LOC124900388, LRRC49, GAGE8, SPATA7, EPHB6, RRAS, HTR6, SPINT2, CPA2, IL1RAPL1, TAGLN2, LIN7B,
RNF25, GHSR, TIMM22, BPGM, SPI1, RIN2, RLN2, TRPV6, VENTX, RASL10A, STIMATE, DOT1L, PHF1, RHBDF1, KLHL12, KLK15, TCEAL9, BRDT, CDC50B, KLRC4, ALOX5, NCF2, LILRB4, SERPING1, ATP8B3,
GBP1, SRPK3, OPRD1, KCNG2, RAB4B, EFNB1, CCT8L2, TRIM68, IL25, PPIL6, ZNF467, SLCO1B1, FJX1, FGF5, STYK1, KIR3DL1, SBDS, SURF2, CDIP1, CCL2, KIAA1614, DTX2, ANKRD37, ROBO3, TRPM2,
MAPK12, ATF3, TSHB, LEFTY1, SULF1, CPSF4, IL15RA, KIR2DL4, CRYBG2, NFKBIL1, MMP23B, FNDC8, TSKS, IFT27, ZSCAN9, BCL2L10, GNG11, ZNF557, ELAVL4, TERT, PLSCR3, GALNT8, PCDHA10, BNC1, ARF3,
PGBD5, STAT4, CLPS, NEURL1, CKMT1A, TRAPPC14, PTN, SORCS3, H2BC9, C1R, IRF3, PTPRT, TREM2, H2AB2, NCS1, SV2A, EMP1, ZNF365, CCRL2, SLC14A1, HLA-DRA, S100A11, H2AC6, INPP4B, CACNB3,
HHLA1, RNF32, EVC, EML3, ALX3, RAPGEF4, GRK4, IL7, CTSD, PRSS22, IFNW1, NEB, GJA3, ADCYAP1, S1PR5, ZNF34, RAB36, MAGEL2, PNLIPRP1, PLA2G2F, MXRA5, HILPDA, TENM1, P2RX6, INS,
DENND2A, KCND2, EPHA7, MAP2K1, PRKAG2, FMNL3, CLK3, G0S2, AMPD1, CDADC1, STAG3, SSX1, KRT5, ARHGEF4, PITX3, TFAP2A, TESK1, MYH2, COL7A1, GADD45A, MMP27, WNT7A, SNCB, GPRIN1, E4F1,
ST14, FAM246A, ZNF215, ZNF79, POPDC3, IFT56, GP9, APBA2, PILRA, SUPV3L1, ABHD8, KCNN3, FSD1, SLC27A3, TRIM46, DGKI, NEUROG3, KCNC4, RAB25, HPRT1, KCNE1, SLC7A4, RBM15B, GUCY2F, LDAF1,
FMNL1, UBE2Q1, HOXB1, PTK2B, PRDM9, C1QL1, RUNDC3A, PERP, CHRNE, PFKFB3, PPME1, SPOCK3, NFATC4, ZNF225, CEL, TRPC6, FCER1A, OR10H3, CEBPD, NVL, CA7, MUC13, SPRYD7, HDGFL3, TRIM2,
PAX8, H2AC19, ZBTB48, RTL8C, INSL5, KCNA1, RARG, TMEM132A, KLHL41, SEPTIN4, MOGAT3, EFNA5, TRIM45, MAP3K7CL, BZW2, ETV2, TNFRSF8, PSMD2, SHB, CLDN8, SEMA7A, TCP11, PCLO, IMPACT, KCNJ16,
PRMT8, GPR85, RND3, EHD3, PAMR1, DNAJC28, MAPK11, PORCN, POU1F1, MYBPC2, PDE6B, FRRS1L, RFPL3, COL5A2, LRRC2, VSX1, MOCS1, GAL3ST4, CINP, CD160, PI3, TYW2, ZNG1A, FKBPL, CCL3L3,
PLA2G4C, CXCL11, EHD2, OAZ2, FOSL1, WARS1, PRUNE2, NRIP3, ACTL6B, PARD6A, AP3M2, ARSA, ADGRB2, KCNA10, MAP7, CTAG2, CYP17A1, SCG5, SPATA6L, MTMR10, TRPV5, ANKRD6, THY1, WNT6, GUCY2D,
P3H2, MEST, ARMC9, MARK1, FSHR, MYH7, ADCY10, PLA2G7, PRKAR2B, CSDC2, UCHL1, B3GALT4, HPSE, PDE12, PLEKHH3, PAX1, DNALI1, GSTP1, LIF, PYGO1, PARP6, PHKG2, CD70, NXPH3, B3GALT2,
PLEK2, NOTCH1, SLAMF8, FRMPD4, NKX2-8, CSRNP3, FZD2, NME3, TAS2R3, PRDM12, SIGLEC8, G6PC2, BUD31, DYNC2H1, ADAMDEC1, JUP, CASP2, NGF, PROCR, MAGEC3, NYX, ZPBP, SEPTIN5, HIC1, NEK11,
IVNS1ABP, KCNQ2, PPOX, CD37, DMPK, FAIM2, NR0B1, CTSK, MLLT11, SLC39A1, MYO16, TEF, NR5A1, BMP5, EFNA3, KIR3DL2, LMAN1L, RTN2, SMUG1, DTX3, CUX2, CPA1, HSF4, STK16, KCNS3,
NECAB2, AANAT, CABP2, DYNC2I1, MCHR1, GNG3, FCGR1A, ADAM11, BAIAP3, KLRF1, CCND2, PRLH, DPYSL4, TLL2, CPNE7, LUC7L, TSPO, ZNF692, NHERF2, HABP2, KCNQ4, CLEC10A, PTAFR, RAB33A, S100A6,
PGAM2, SCN3B, MARCHF2, REC8, ATP6V1F, DGKA, FAAP20, PDHA2, NKX2-5, TREML2, OMP, SMPDL3B, P4HA2, PEX7, EPHA4, RMC1, CUL9, POU6F2, LRRTM4, STON1, CD200R1, KIAA0319, ST8SIA3, CLEC5A, JMJD4,
BHLHE41, LOXL1, CDKL5, UBE2H, POLD4, IGFBP5, MADD, CD300A, ADAM2, COPS6, MXI1, CAPN9, LMO3, CLIC2, NRDE2, KRT6A, AP3B2, RIN1, GRAMD1C, PSENEN, CMA1, A4GNT, H2BC11, KCNJ14, GPN2,
TTC22, GABARAPL1, KIR2DS4, ANKS1B, ZFPM2, RAB6B, DRD2, CLEC7A, ARHGEF5, TRIM21, SLC22A17, HSF1, CRYGA, TTC4, FOXB1, KCNJ5, CD40, PARM1, SPSB1, GRM5, MAP4K2, HAND2, JPH3, FAM131B, PHLDA2,
SLC22A1, HS3ST3A1, MSH4, ZNF226, FPR2, THAP10, PLD3, GLI2, KRT3, LOC102723713, HSPA6, ENTREP2, CELA3B, LPCAT4, PYCARD, DRD1, CLEC4A, CXCR4, FPR1, LBX1, GATA1, GJA9, CYP11B2, KLRG1, AICDA,
HTRA1, IZUMO4, TNFRSF12A, ZNF239, SLC8A2, HLX, IFI16, FAT2, FGF23, PLA2G4A, CABYR, STON1-GTF2A1L, GBA1, ARHGEF12, BRME1, IER5, SLC49A3, FPR3, REG1A, PTGDR2, CDH9, MYO15A, DUSP11, GRK1, EMC10,
SPTB, BUB1B-PAK6, RASAL1, FCGR2B, PTPRN2, BBS9, PIGQ, CYP26A1, NPDC1, BASP1, CACNA1E, CDC42EP3, RGS9BP, PLD2, LOC122526780, WNT5A, NACA2, TAB1, TIGD6, MOSPD3, CMAS, NIPAL3, BCAT2, ATOH1, CLUL1,
ARHGAP28, COQ8B, KCNH1, REG1B, HMX1, HOXB8, GDI1, TSPAN2, FASLG, CCDC169-SOHLH2, MAMLD1, SHCBP1L, SACK1E, PRSS3, HYI, TRAFD1, DDX25, OR2W1, EXT1, HEYL, KRT83, AKAP5, POLR2H, INHA, DNAI4,
ZSWIM8, SYN3, DOCK3, LPA, IFT140, EFNA2, ADCYAP1R1, ARHGEF9, UCP1, KREMEN2, GBX2, MAFB, LY96, BMP10, CARD14, H2BC4, OVCA2, ARL15, CACNG3, RALGDS, TES, PTGER1, PITPNM3, CDH10, DIPK1A,
PRRG3, ZNF212, SCRT1, CASS4, TNFSF14, S100A5, TREH, STARD5, GPR162, OR3A1, S100A2, VPS16, MSI1, GPR87, ACTN3, TGM3, MEAK7, ELL, RAI14, HIGD1B, UPK2, CRMP1, ARMC7, EPHB1, RPF1,
CNGA3, TBXA2R, KLK10, NMBR, SH3BGRL, TNFRSF25, SAMD9, CSHL1, ADRA2B, HCN4, SPANXB1, FOXL1, DYRK4, KHDC1L, TNFRSF4, MYL2, DIPK2B, IFNAR1, MGAT4C, LRIT1, TNIP3, RIT2, ANGPTL4, PDE6D, TREX2,
H2BC17, PCDHA3, IL1RN, RAPGEF3, ZNF74, LILRA5, MYH13, OR2H1, DERL2, KLRC3, GFRA4, WNT5B, DAZL, SLC25A4, OR7A10, SLC75A1, DLGAP2, TLR3, PLAAT1, EVI2A, MROH7, FGFBP1, RNF17, RIMS1, ANKRD2,
DNAH6, MARCHF1, KCNJ4, MYO1F, SCARF1, FAM149B1, LY6G6C, NPFFR1, TCEA2, NSUN5, MEA1, STK38L, LOC102725023, POLM, UGT2A1, KRT17, METTL25B, TIMM10, SSX5, LY6H, CCDC102B, TIPARP, FAM50B, AVPR2, KIR2DS2,
FBXO41, PPL, RIMBP2, LGALS4, MLLT1, KRT7, PLP2, SLC18A3, PTMS, SLC2A4, VPS41, GRHL2, ATRNL1, ADRA1B, GK2, SPOCK1, IFNG, CALML3, IKZF3, TRPC4, PIK3IP1, TRHDE, NCR1, GNG12, ANKRD7

Decreased expression (1000):
RPS4Y1, ALDH1A1, S100P, PLIN2, HMGA2, RHOB, APOH, APOA2, ITIH2, AHSG, ETFB, IL17RB, NFIL3, APOB, PYCR1, MRPS2, GPC3, A1CF, CEBPA, SERPIND1, APOC3, APOA1, EML4, ANKRD17, PECR,
SSUH2, SERPINC1, ADI1, MAP4K4, ASPSCR1, A2M, SEC23A, PHKB, CCNA2, NCOA4, LYZ, RPS6KA3, GCSH, AMBP, PSMG1, PUM2, MCM3, IGF2, AGMAT, ABCC2, FBF1, TM4SF5, RNASE4, NCK2, ORM2,
ASGR1, ANXA5, SEC31A, C5, HPD, THAP11, SULT1A2, FASTKD5, ANP32B, CPB2, MTTP, HACD2, PRPSAP1, SLC5A6, RBP4, ELOVL2, ODAM, NHERF1, ABCG5, MCUR1, SERPINA7, PPP2R3C, MBNL3, GIPC2, PROS1,
LRPPRC, NNT, FABP1, MRPL12, APOM, TFB1M, SAA4, ISOC1, CHPT1, ACSS3, ORM1, ANG, ROCK2, ZNF556, MCM5, PCBD1, USP1, HERPUD1, PROM1, IST1, IBTK, TMEM135, SCAF8, FLVCR2, MBL2,
CLCN5, LBR, SEC16A, USP6NL, DUSP9, VAT1, ZSCAN5A, SNX5, NSMCE4A, AIMP1, HLF, ZMYND11, SIAH2, CPNE2, MPC1, GOLPH3, NUP43, QPRT, COL9A3, GMDS, ZC3H7A, POLA1, REV3L, NCOA3, CPPED1,
ANGPTL8, SIAH1, ASGR2, GPATCH8, TM9SF2, SLC17A9, HADHA, CNNM3, TLE1, HNRNPDL, ACY1, BLTP3B, TGFBR2, RELN, CASP7, PHACTR2, SOAT2, NUBPL, EHBP1, DCXR, IQGAP2, ARL5A, ABCE1, HADHB, ASCC3,
NPR2, PDF, ECHDC1, IGF2BP2, CLOCK, DNAJC9, FXN, SULT2A1, ATAD2B, DHRS2, RSAD1, SHCBP1, ZNF443, PIPOX, BCLAF1, MAOB, DCPH1, TBC1D1, C1GALT1, CYP27A1, HSPA5, ZDHHC6, ATP7B, MTPAP, TF,
PEG3, MGST2, B4GAT1, UBP1, RMND1, ATMIN, MEX3C, VIL1, TXNDC5, PEBP1, TTC28, KPNA2, TMEM214, TUBD1, ZNF189, ERLIN1, DDX5, FOXRED2, SERPINA3, ORC6, ACOT2, NAGPA, PPM1D, F7, VPS54,
ALG9, ANAPC1, SERPINF2, PDE3B, PFAS, F5, MARCHF7, SMCHD1, CENPA, INPP5A, ARID3A, MAP4K3, SERPINA10, ZBTB24, FBXO5, TIMM13, PCMT1, SNX24, BLMH, ASF1A, UTP20, AP1AR, MRPL23, TOP2A, MRPL19,
KIF1B, PIGZ, MCM9, PLK1, ZNF587B, GUF1, SEC24B, COQ2, ADGRG6, MCM10, GLDC, CDC6, SLC35D2, CSK, FKBP3, TBC1D4, SLC27A2, SLC7A6, IGFBP1, COX5A, RHOBTB1, DMAC2L, NELFB, PHB1, CCDC6,
AUH, CEP43, RNF144A, ITIH3, MAGED1, GPHN, PGC, SEC24A, BRD7, NME4, SMC5, CTCF, ASXL2, HSPE1, LYRM1, MAN2A1, PCK2, MAP3K4, LPGAT1, USP7, IARS2, SRSF2, GRSF1, CD99, KIF14,
HNRNPR, ABCD3, NUP210, TRAM2, YTHDC1, THUMPD1, ATP5F1A, HSD17B11, MMD, TTK, PDZK1, CRYZ, IMMT, UBB, ADNP2, CDK6, SLC30A10, MAN1A1, FGA, FCHSD2, CIDEC, SLC43A1, YIF1A, RHBG, FLT3,
CRTC3, CS, SLC47A1, KAT7, HNRNPD, HADH, MYBL2, LRRC59, KHK, CEP350, TBP, MRPS7, PSMA3, ENOPH1, SUV39H1, SPHK1, EIF4E, SECISBP2L, CENPN, HSPD1, SMAD2, CEP85, AKT1, IGF2R, SRSF3,
EIF1AY, MZT2B, ERC1, TEX2, ADH5, RBMX, CAPN7, RPN2, DONSON, AFG3L2, CSE1L, PLAC8, REV1, TPX2, UQCRC2, RNF103-CHMP3, KIFBP, MTUS1, GTF2H5, LARS1, CPED1, KDM5D, DDX19A, SLC7A9, STX17,
GCFC2, SPTLC1, RPS15A, SPC25, SLC41A3, FOXK2, SMG8, FAM20B, CFI, HNRNPA3, ZNF652, RPS6KB1, PIEZO2, VPS4A, SLC31A1, SLC2A2, RAB4A, RPS27, WAPL, DNAJC5, FER, HMOX1, TBC1D5, SAE1, DDX46,
DLK1, SLC25A2, CRYL1, CHKA, NPLOC4, ABCC6, WDR33, UQCC1, CYP1A1, NCOA6, SNTB1, ZNF587, UGGT1, TSPAN7, GNA11, CLTC, EZH2, GAS2, DHCR7, EDF1, PCBP1, PCYT2, P4HB, ABCG2, CDCA4,
RFWD3, OSBPL9, PRCP, RPS6KC1, GAB2, CDCA3, ANKRD40, INPP5F, NQO2, SLC16A6, DAG1, CDR2, PPID, XPO6, FAM169A, ATAD2, ADH6, LANCL1, USP8, RAP1GDS1, SERINC1, MRPL3, TGFBR3, RMI1, UQCR10,
KIF5B, STAM, COASY, DKK1, ARL6IP1, SPTBN1, BIRC5, RPS29, CCDC170, ATXN7, TRIM24, DAZAP1, FGG, HNRNPK, MEMO1, FN3KRP, PRB3, TTF2, SPAST, PRC1, PALS1, DHRS11, NR0B2, RBM12, CDH2,
MYLK, TRIM26, SH3BP4, BPTF, BIRC2, REXO4, AKR1D1, MGAT4A, LOC102724652, BST2, CSTF3, TSPAN3, GINS2, DNMT3B, TTC27, ELAVL1, HNRNPM, ZNF518A, IL6ST, APLP2, GLG1, SLC37A4, ZHX2, NUP93, PRRC1,
PCF11, MGA, ERBB3, PIP5K1B, UVRAG, CPVL, HS2ST1, UBA2, LOC112694756, CTSG, DOLPP1, PDS5A, PICALM, NPC1L1, OGFOD3, EMC8, PTBP1, AXIN1, ALDH18A1, RPL36AL, DIXDC1, IKZF5, UNKL, TAB2, ENDOG,
RGN, FABP5, TRPC4AP, HMG20A, ANKRD11, MATN3, PNPLA3, CHD1, NUS1, ANP32E, IARS1, JPT1, TRIM28, WASHC4, TESC, CYTH1, SEPHS2, MAP3K1, CDK4, UBIAD1, RABGGTB, HNRNPAB, U2SURP, CTNNAL1, CENPC,
SPOP, METTL8, MFHAS1, FZD4, HMGB2, FTL, CAMKMT, MPHOSPH10, MTO1, SOAT1, SAC3D1, NRIP1, LARP4, TIA1, RBM3, PLK4, BZW1, LIME1, TJP2, CNDP2, HAPSTR1, NIP7, SOCS6, SERINC5, SETD5,
APOC1, PCYOX1, SEC61B, ELF2, ATP6V0E2, ARID4A, ACTG1, PSMB1, SIGMAR1, DENND10, SCAMP2, SCCPDH, BRD3, KIN, PHOSPHO2-KLHL23, ABCB4, GTPBP6, HNRNPF, TMEM131, WDR43, HNRNPA2B1, ADAM10, ESD, TLK2, SMAP1,
RNF38, KANK1, ZBTB11, RABEPK, MTF2, MAPKAP1, H1-10, FIP1L1, PPP2CA, SH3D19, BNIP2, CNPY2, UQCRC1, XPO1, PALB2, FAM184A, QDPR, TMX1, ACOX2, EIF3CL, GRB14, PTCD3, RPS26, HSDL2, TMEM123,
NR1D2, DCK, TOP2B, RBM14-RBM4, GGH, PAICS, CCT6A, TASOR2, KDELR2, FDFT1, CMC2, SLC2A8, SLC35A3, MTHFD1, PM20D1, GRB2, ABHD18, MUC7, RIOK2, GGNBP2, ACSL3, IFT52, THOC2, OIP5, SLC25A5,
TUBG1, UNG, MDN1, SUPT16H, PEAK1, RBFA, PLCXD1, ASDURF, SLC25A13, AKIRIN1, CUX1, PHB2, NUP160, DLGAP5, INTS12, RPS13, DEK, FMO5, NCAPH, CENPE, MAD2L1, SPAG9, EPB41L2, LOC124907837, TGOLN2,
PDSS1, CHD9, ATP5PD, MED13L, ATP5MC3, IL13RA1, CHEK2, SUZ12, DDX3Y, NAE1, FBXO11, RIOX2, CGGBP1, VPS35, PRKAR1A, PHGDH, ZBED1, ALG8, IFRD2, NASP, VWA1, AGO2, AOC3, SON, CTPS2,
UQCRH, CHL1, GYG2, MNAT1, SEMA3G, DUS1L, VCP, SRPRB, SELE, NAA15, GPER1, MYC, PLEKHB1, CENPX, PAH, FGB, NANS, CRLF1, POGLUT1, OGFOD1, PPM1A, HDDC2, ESF1, ACOX1, MED23,
CAB39, LRBA, NAA35, ZWILCH, NFKB1, PPARG, CANX, SERPINA5, PPM1H, RBM15, ABAT, CNIH1, ITCH, SLC25A10, CEP63, CNRIP1, CLEC1A, ZNF551, NEDD9, TIPIN, MRS2, CYBA, MRPL46, MZT2A, BAHCC1,
EIF4EBP1, SEC13, FBXW4, MIS18A, MKRN2, ACO1, SNX6, TASP1, PDSS2, REST, MTMR4, KPNA3, C4BPB, CLINT1, MLLT10, NUP54, QKI, TIMM10B, PNN, NUP62, RPS5, CCL16, ARGLU1, ITPR2, DLAT,
MTIF2, DECR1, SERBP1, RBM39, SLC19A1, MTMR2, AK4, GATA4, DBF4, DHFR, ACSL1, AP3B1, TUBGCP3, PDIA6, TACC3, PIK3R4, DET1, GK, AGXT, POMK, RBM7, ZNF516, EIF5B, SRP72, WWP1,
PPP6C, LANCL2, IMPA2, RANBP9, CHURC1-FNTB, SMARCA5, AZIN2, PHF10, EEIG1, SLC1A4, MYO5C, LCAT, TMEM97, CYP4F12, UGT2B28, ZNF24, USP24, MKI67, ECHS1, KIF11, SHOC2, TSPYL1, OAZ1, ALG11, PJA2,
MRPL58, ZCCHC8, CTSA, EHHADH, THAP12, TCF12, CTDSP1, TMEM38B, GEMIN2, GTF3C2, ATF6, PPIG, CAVIN2, MED13, NDUFC1, MAT1A, PMP2, ITGA10, FYN, TIMELESS, NDE1, RETSAT, MRPS30, SLC22A3, TBCB,
GJB1, TMT1A, NARS2, MTREX, RPLP1, PDIA5, PARN, RTCB, LRRC20, DHX29, NFE2L2, LASP1, PHF2, HEATR3, CD320, KIF20A, DGKD, ETFA, FAM8A1, CDC23, ZNF592, SUMO4, KIF15, MID1IP1, TFPI,
LCMT2, TMF1, POLR1A, VTN, LMTK1, NACC2, ALDH4A1, SMYD5, VPS26A, CEBPG, NUBP2, NOL7, ANO10, TNFAIP3, MAPK6, PHYH, HACD3, NEMF, SMIM10L1, ZNF512B, SUMF2, GNAQ, PCCB, CYP20A1, KMT5B,
THEM6, ZNF134, MTG1, SEC23IP, KANSL1, RNASE7, PSMD1, NIPSNAP1, SOBP, RNF220, SLC38A10, DEXI, GSK3B, RTRAF, YTHDF3, CDKN3, LOC128125822, GPD1, CCNJ, OSBPL8, SERPINF1, STIL, PTTG1IP, CDHR2, USP39,
SF3B5, PRL, FAM168B, AGPAT5, ADGRG2, PDHA1, NSMAF, SNRNP25, PLAGL2, SIK3, ASXL1, SLC67A2, TMEM131L, E2F6, SAMM50, ATP5PO, UBXN8, SLC35H1, SRSF1, VKORC1, CA5A, EBAG9, LGR4, CHAF1A, KDM3A,
PHLPP1, TOMM70, ZNF419, UGT2A3, NAAA, SCD, EPM2AIP1, ANKRD44, PRB4, COCH, NDUFAB1, RRBP1, PTGES3, ARHGAP12, RDX, LRP5, GPS1, TXNL4B, SMARCC1, BICD2, FGL1, CHSY1, RPS27A, MEP1A, SRMS,
SLC23A1, LIN7A, EPS8, HHEX, DDX1, GAPVD1, MTARC1, SNRPB2, DDX10, MSL2, KRT10, B2M, FASTKD3, SCML1, OXSM, RPL34, UPF2, CETP, NOL11, SYNCRIP, INHBE, NFATC3, FGFR4, MBIP, EPRS1,
PRDX1, TUBB4B, CLTA, GOLGA6L9, METRN, MBNL2, CREB3L2, STOM, PRPF39, DDHD2, CIDEB, PEPD, RPL37, RBM25, TIMM9, CEBPZ, SEMA3B, CCDC59, RPS3A, TCERG1, GSPT1, NDUFA10, RPL39, NBAS, XRCC5

Set: CRCGN015_HEPG2_48H:L02
aflatoxin-b1 32.1 um perturbation at 48 h in HEPG2 (Carcinogenome)
